Set: CTD-3018O17.3-ASO_G0269834_AD_06-DEGs
Species: Homo sapiens
Database: Enrichr library FANTOM6 lncRNA KD DEGs
Set type: genes differentially expressed after knockdown, knockout, mutation or overexpression of the named gene
Resource: https://fantom.gsc.riken.jp/6/

Up-regulated or higher (19):
SLC6A15, MAFF, SPHK1, DUSP5, LYPD1, RPL18P3, SLC16A6, NOG, FOSL1, SLC25A30, ITGA6, PAG1, SHC3, AEN, SNORA64, RPL35P1, THOC6, ADRB2, SCUBE3

Down-regulated or lower (20):
ACTMAP, BBIP1, CIRSR, COL8A1, DBI, EFEMP1, FER, FMO4, HEATR5B, HNMT, IGF2, MED31, MOCOS, NNMT, ODF2, PCK2, PGGHG, RPL32P3, SERPING1, TINAGL1
